Gene set: Mir-34A Iec Deficient P53 GSE99452 2
Species: Mus musculus
Database: Enrichr library RNAseq Automatic GEO Signatures Mouse
Study: GSE99452
Set type: genes differentially expressed between conditions of a GEO RNA-seq study

Up-regulated or higher (250):
Gm10233, Slc16a6, Iqgap3, Mbtd1, Med24, Depp1, Nf1, Slc28a3, Larp1, Bms1, Utp20, Eftud2, Ddx27, Kpnb1, Cltc, Xpo5, Rps6kb1, Rragb, Il36a, Med1, Alox12b, Rgs4, C1qbp, Mtdh, Scgb2b7,
Lrrk2, Pgm2, Mars1, Ubr5, Plaa, Polr1a, Ptpn13, Gm2011, Rreb1, Yrdc, Fpgs, Bex4, Supt16, H1f0, Blm, Myo1c, Smyd2, Eif4a3, Flii, Pag1, Bptf, Anapc5, Poldip2, Mthfd1l, Gm5913,
Arhgef10l, Heatr1, Alyref, Psmd12, Zkscan17, Lonp1, Plet1, Ano4, Nol11, Rpl30-ps9, Lss, Aatf, Angptl8, Arf2, Ccn2, Gm7336, Ankrd28, Xpo4, Wdr74, Mgam, Eml4, Ankrd17, Ly6g, Utp18, AW551984,
Farp2, Impdh2-ps, Gm8399, Ncoa6, Defb36, Lcor, Akt3, Slc19a1, Arhgap32, Sp2, Vldlr, Nek2, Apln, 4930523C07Rik, Gm4735, Eif1ad, Tnfaip1, Got1, Tcof1, Cdk5rap2, Psmd3, Kif13a, Psmd11, Timp4, Adm2,
2610005L07Rik, Actg1, Dis3, Rrp12, Nup98, St6gal2, Rapgef1, Kif4, Gemin5, Eif4a-ps4, Wdr36, Ftsj3, Defb45, Etf1, Nsf, Ubr3, Nop58, Slc7a5, Hesx1, Nploc4, Polr1b, Hmga1b, Usp36, Efcab5, Cdv3,
Tceal8, Cntn4, Nos2, Cd44, Slc7a1, Slc7a3, Myo10, Mocs2, Mybbp1a, Hspa9, Aqr, Efr3a, Mmrn1, Ddx21, Pgk1, Ccdc47, Bdp1, Galk1, Abcc1, Hk2, Krt90, Kat7, Cilk1, Gm10335, Mtmr2, Tnfrsf1b,
Lrpprc, Gm45208, Nucleolin, Tlk2, Huwe1, Trim16, Vps11, Supt6, 7530428D23Rik, Shmt2, Tarbp1, Lars1, Gls, Met, Klf5, Mtmr1, Rcc1l, Gm10259, Hoga1, Maml1, Klf9, Msi2, Ak4, Flnb, Pold2,
Gm9892, Alkbh5, Lrrc31, Klf8, Got2, Gsta1, Prkar2a, Hipk1, Ano6, Slc23a4, Marchf7, Afg3l2, Shmt1, Gk, Eprs1, Gsta5, Adgrf1, Prc1, Carmil1, Taf1d, Brd4, Ccl21a, Nup85, Sgms2, Sltm,
Rbm3, Sat2, Wwc1, Arih2, Atr, Hddc2, Rrp1b, Fgf14, Serpine1, Fam124a, Itga3, Ncor1, Sdad1, Lonrf3, Slc16a1, Klhl11, Jazf1, Zc3h6, Mllt6, Clca3b, Dennd4a, Spmip4, Elac2, Tnfrsf8, Rapgef5,
Prr9, Tmem40, Nob1, Ifrd1, Ibtk, Prpf8, Lrrc59, Styx, Mapt, Diaph3, Asns, Cnot1, Slc7a11, Noct, Cfap20dc, H3f3b, Trpm6, Pom121, Ino80, Cox10, Zfp106, Rasef, Ddx46, Cluh

Down-regulated or lower (250):
Slc13a2 Fmo5 Efna2 mt-Nd3 Guca2a Xkr6 Selenop Cd244a Rab3b Ceacam20 Angptl2 Igsf9 Samd1 Ahsa2 Trp53inp2 Anxa6 Pycr1 Ccn3 Ifi27l2b Ap3m2 Sult1a1 C330018D20Rik Wnt6 Aqp8 Mn1
Slc39a5 D630003M21Rik Klb Slc30a2 Bmp7 Hsd3b3 Saa2 Nudt17 Fer1l6 Echdc2 Slc40a1 Mims2 H2-Q1 Rep15 Thbs2 Clu Pcdha9 Cdhr2 Phlda3 Slc37a3 Ighv1-67 Vim Eps8l2 Vpreb1a Derl3
Nfe2l3 Sult1c2 St6galnac2 Scp2 Praf2 Espn Zfhx2 Rarb Scarf2 Igkv2-137 Gucd1 Syk Trpv4 Notum Tbc1d16 Fcgbpl1 Fcgbp Kif3c Pcdhgb5 Tmt1b Ca4 Tff3 Pex6 Msantd1 Foxl1 Ggt1
Tmem184b Syt11 Irx5 Rbm11 Ptch2 Cpa3 Cmtm8 D630039A03Rik Clip4 Bcas1 Gm7381 Nrep Nkd1 Ighv3-1 Csf1 Clca4a Commd3 Adk Hsp90b1 Dglucy Foxc2 Brd7 Ces2e Npnt AI467606
Tmem132a Igkv9-124 Ascl4 Stard3nl Tmem273 Fabp2 Rsrp1 Basp1 Igfbp6 Tead2 Prrt1 Camta1 Misp3 Slc9d1 Sbspon Stk10 Aldob Gnpda1 Pdia4 Ctxn1 Ighv2-6 Chp2 Ighv1-64 Bbc3 Esyt3
Zfyve27 Pllp Gpc2 Aplp1 Ing4 Zfp760 Ighv2-2 Gstk1 Igkv6-20 Wif1 Sptssb Lyz2 Slc2a4rg-ps Mex3b Cracr2b Galnt11 Fa2h Faah Hes6 Tent5c Wnt5b Dach1 Gm42420 Inka2 Nlrp9b Foxd2
Ighg1 Ddit4l Alox5 Nfe2l2 Btnl5-ps Plod1 Cyp2d34 Gm10401 Shld1 Igkv6-15 Efemp1 Rnf122 Fbxo25 Serf1 Upk1a Spock2 BC031181 Acrbp Igkv6-25 Igkv12-44 Cideb Gdf11 Mt3 Tspan5 Sectm1b
Zg16 Zfp329 Creld2 Fam193b Dio1 Efna4 Ggh Igkv4-68 Eif4a2 Itm2b Cmtm7 Clec2e Glrx Ephx1 Hsd11b2 Mras Tmem184a Ccng1 Scx Mgl2 Tsga10 Abhd3 Arhgef19 Psrc1 Lax1
Ccdc3 Igkv4-86 Tpsg1 2010003K11Rik Igkv2-109 Cubn Pcyox1l Cib2 Gsdmc Igkv13-85 Gpld1 Hnrnph3 Eeig1 Igkv6-23 Tmem33 Zmat3 Fzd2 Prss30 Acer1 Tmigd1 Aif1l Eif4ebp3 Jchain Ephb6 Eda2r
Pced1a Ighv8-11 Tmem139 Saa1 1810065E05Rik Wnt4 Mnmip1 Abo Btnl4 Clca1 Trp53 Tmod4 Sp5 Igkv10-96 Gsdmc4 Fxyd6 Pcdhga8 Rnf32 Mgat4c Smim24 Slc15a1 Dkk3 Gm7420
